Gene list: STMN4
Species: Homo sapiens
Database: Harmonizome dataset LINCS L1000 CMAP CRISPR Knockout Consensus Signatures
Description: stathmin-like 4.  (NCBI Entrez Gene Database, 81551)
Link: https://ncbi.nlm.nih.gov/gene/81551
Set type: gene perturbation
Association: gene-gene associations by differential expression of gene A following perturbation of gene B
Measurement: gene expression by L1000 assay

Increased expression (250):
PCNA GJA1 POSTN HOPX LMO3 RPS4Y1 RNASE1 EMP1 CD36 SCRG1 HPGD AGR2 IFI44L WIF1 CHI3L1 CTSH TGFBI DYNLL1 CST3 GNAS INHBB ARID4A MT1M GRIA2 LTF
TYMS SPARCL1 SELENOP TM4SF1 GSTA4 CD59 GALNT12 A2M GPC3 ABCA8 LMO2 CEACAM6 TNFAIP6 EGR3 PTGS2 AKR1C2 MYBPC1 AKR1B10 CCK VSIG4 MX1 PGC SNAP25 PLBD1 AQP4
ACSL5 CEACAM1 SATB2 IGFBP5 EDNRB ADGRL2 PCLAF IL1RN CCND2 QPCT MAP3K8 AKR1C3 ITM2A CRYAB SV2B TCIM C1QA KANK1 IPCEF1 TSPAN13 COL5A2 FABP4 SLC26A2 MEOX2 FKBP1B
OLFML3 VSNL1 SLC6A14 CHI3L2 MS4A4A TXNDC9 SOX9 HPGDS S100P TNC ATP1A2 SLC17A7 BTBD3 EIF1AY CD163 DHDDS PTPRN2 GRB10 CD55 GPR37 SLC26A3 FCGRT PHACTR2 H1-0 EFNB2
SYNM APOD KDM5D DSP VGLL4 ITGAM SCGB1A1 AQP1 OAS1 NME4 EPB41L3 GPX3 DUSP5 AKR1C1 MALL ISG15 SMARCA1 DHRS11 CD34 SPRY1 ALOX5 HNMT AKAP12 CA4 BEX1
SLC35G2 PEG3 TGFB1 HDGFL3 TMEM100 MOB4 CADPS2 FGF13 FEZ2 OXTR FOXG1 GLRX LYVE1 IER5 TPD52L1 RAB11FIP1 CSRP3 DNAJB6 MT3 NPY PPIC SYBU SNX5 NRCAM ABHD3
CXCL3 MET SMAD7 TSPAN6 CYRIA MGP SLBP CXCL2 CLCA1 HBEGF ITGB2 PID1 CNN3 GSTT1 NCKAP1 TSPYL5 DKK1 HS2ST1 RNF103 SAMSN1 IFI6 TRIB2 FMOD SLC12A7 G6PD
BTG3 SLC2A10 MARCHF3 TUBG1 COX7A1 NOVA1 ASNS MERTK KCTD14 ACAA2 CXCL5 CNR1 CLTA TIMP4 TNFRSF21 LASP1 S100A12 ARHGEF12 PDK4 PDGFD ABCC3 LHFPL2 SEPTIN10 SLC1A3 NPY1R
IFI44 G0S2 CHST2 AGT STK38L IL1B RPS6KA3 TENT5A ELOVL5 ID2 FILIP1L NPTN CD14 GDF15 CACNB2 OLA1 C1QB COMT AHCYL2 ALDH1A1 PLCE1 CPD ARL5A SH3GL3 TMEM230
SRC NR2E1 ARPP19 UCHL1 SFTPD TXNL1 IFIT1 HLA-DPA1 RNASE6 PARVB MRPS30 USP32P2 PLOD2 YWHAH FABP7 DHRS3 IL1R2 PSMG2 SPTBN1 OBSL1 CHMP5 MEST SMOX ZMAT3 NRN1

Decreased expression (250):
NVL, VNN1, XPO7, LUM, BHLHE41, ADD3, DIPK1A, ESR1, GNPTAB, JCHAIN, CASP10, H2AZ2, WASHC4, HOXC6, ACD, IL2RG, CDKN1B, DEGS1, BPHL, PALLD, CHEK1, MYB, S100A7, TENT5C, SYNE3,
SDC1, SCGB2A1, AEBP1, GATA2, CSTA, CSRP2, ADGRG6, CLEC11A, AQP3, MNAT1, SCUBE2, S100A8, THBS2, PLEKHA5, RRAS2, XIC, PBX3, CRYBG1, DCXR, ALDOB, FBP1, L1CAM, CXCL12, CD9, SORL1,
TFAP2C, DHTKD1, ALCAM, MAL, MZB1, GALNT6, CSDE1, LGALS13, WNT5A, FASN, S100A2, GAL, PDGFRA, SLC22A1, C7, RAB29, PTGER4, LINC00623, TFF1, EEF1A2, WFDC1, SCNN1A, DIAPH2, AKR7A3, PIK3CD,
SLC6A8, LTB, TSPAN1, CDV3, KIF23, SLC3A1, FBXO21, FTO, PDE10A, CTBP2, KRT13, GBA3, CIRBP, FOS, SLC39A8, LRRC15, DCN, PLAU, ANGPTL2, ID1, C9, PDGFRL, ESRP2, CCNF, ANKS1B,
BIRC3, SRM, CYP2A6, PRKACB, HOXB6, DGKZ, ACP5, DERA, DEFB1, COL10A1, KIF18A, RIPK4, CENPE, NUP93, DLGAP5, PSMC3IP, LCN2, ACAT2, SLPI, PRELP, H1-10, BGN, COLEC11, NBPF10, USP9X,
WDR3, CALML3, AP3S1, ERLIN1, TDP1, GUCY2C, CRELD2, SHCBP1, IL7R, DMTF1, PRPF4, PBK, KIF20A, DDIT4, MSLN, CEBPA, SET, TADA2A, SRRM1, SFRP4, PLCL1, FOLH1B, LTBP4, BICC1, CTNNAL1,
DHODH, SF3B3, ACAT1, FIS1, HAL, COL6A2, NUCKS1, SPRR3, GSTM3, BSPRY, DLL3, AFG2B, CES1, SPARC, MT1X, WDR26, IFI16, NOL9, CHST15, SEPHS1, ZHX2, SHMT1, HNRNPL, PSME1, NAT1,
PLPPR3, ACVR1B, ASRGL1, PI3, CTNNB1, AZU1, TMT1A, CRP, DENND1A, ZBTB18, BCAT2, PDZK1IP1, TATDN2, MBNL1, ABCC5, SUPV3L1, CEP55, GAS1, TAPBP, MTFR1, RAI14, NAE1, SCN3A, SLC31A2, EPB41L4B,
HNRNPH3, BUB3, AKR7A2, DAZAP2, COG7, SPAG5, PHTF2, AFM, FBLN5, CLCA2, JADE3, PRKX, NOAZFP, ALB, HOXC10, DPYSL3, OXCT1, SNAI2, SELE, HNRNPA1, RAP1GAP2, RLIG1, POLR3B, NOLC1, ASCL1,
SVIL, LITAF, PRUNE2, ADGRA3, TGIF2, CEP135, HSP90B1, PTPN3, TRIM14, TWNK, PEBP1, MCM10, KIF14, COXFA4L2, LTBP2, KRT14, ARHGAP29, PHACTR4, FAM111A, SHLD2, ALDH8A1, ATP2A3, EHHADH, LOXL1, HPD
